Organism: Homo sapiens
Source: Harmonizome dataset CMAP Signatures of Differentially Expressed Genes for Small Molecules
Set type: small molecule perturbation
Association: gene-small molecule associations by differential expression of gene following small molecule perturbation
Measurement: gene expression by microarray

Increased expression (98):
- FADS2 (fatty acid desaturase 2)
- HDAC5 (histone deacetylase 5)
- RRN3P1 (RRN3 pseudogene 1)
- CLBA1 (clathrin binding box of aftiphilin containing 1)
- ATP6V0E1 (ATPase H+ transporting V0 subunit e1)
- ATOSB (atos homolog B)
- ING4 (inhibitor of growth family member 4)
- DMXL2 (Dmx like 2)
- SPN (sialophorin)
- AGFG1 (ArfGAP with FG repeats 1)
- SKIL (SKI like proto-oncogene)
- NF1 (neurofibromin 1)
- PHLPP1 (PH domain and leucine rich repeat protein phosphatase 1)
- MUC3B (mucin 3B, cell surface associated)
- HLA-DOA (major histocompatibility complex, class II, DO alpha)
- HROB (homologous recombination factor with OB-fold)
- CYP3A4 (cytochrome P450 family 3 subfamily A member 4)
- CDHR2 (cadherin related family member 2)
- POLR1F (RNA polymerase I subunit F)
- NEUROD1 (neuronal differentiation 1)
- DNAH17 (dynein axonemal heavy chain 17)
- SIPA1 (signal-induced proliferation-associated 1)
- TLR1 (toll like receptor 1)
- KMO (kynurenine 3-monooxygenase)
- BBS9 (Bardet-Biedl syndrome 9)
- FBXL7 (F-box and leucine rich repeat protein 7)
- FGD1 (FYVE, RhoGEF and PH domain containing 1)
- KIAA0040 (KIAA0040)
- ZNF423 (zinc finger protein 423)
- PDE4DIP (phosphodiesterase 4D interacting protein)
- ZNF137P (zinc finger protein 137, pseudogene)
- VNN2 (vanin 2)
- MTMR3 (myotubularin related protein 3)
- ELOA2 (elongin A2)
- CYP4F11 (cytochrome P450 family 4 subfamily F member 11)
- TNFRSF10C (TNF receptor superfamily member 10c)
- ARAP1 (ArfGAP with RhoGAP domain, ankyrin repeat and PH domain 1)
- ARTN (artemin)
- LMX1B (LIM homeobox transcription factor 1 beta)
- CRTC1 (CREB regulated transcription coactivator 1)
- PPP2R3B (protein phosphatase 2 regulatory subunit B''beta)
- DUSP10 (dual specificity phosphatase 10)
- APC (APC regulator of Wnt signaling pathway)
- AGAP2 (ArfGAP with GTPase domain, ankyrin repeat and PH domain 2)
- NUP50 (nucleoporin 50)
- IGHG1 (immunoglobulin heavy constant gamma 1 (G1m marker))
- EPN1 (epsin 1)
- SCN10A (sodium voltage-gated channel alpha subunit 10)
- NALF1 (NALCN channel auxiliary factor 1)
- SLC12A4 (solute carrier family 12 member 4)
- STARD8 (StAR related lipid transfer domain containing 8)
- C3 (complement C3)
- MBNL3 (muscleblind like splicing regulator 3)
- TAPBP (TAP binding protein)
- LRRFIP1 (LRR binding FLII interacting protein 1)
- IQCC (IQ motif containing C)
- FBLN1 (fibulin 1)
- DCTN1 (dynactin subunit 1)
- GPNMB (glycoprotein nmb)
- MRTFA (myocardin related transcription factor A)
- BMP1 (bone morphogenetic protein 1)
- TBC1D30 (TBC1 domain family member 30)
- ZFX (zinc finger protein X-linked)
- MATN1 (matrilin 1)
- FLJ11292
- ERCC2 (ERCC excision repair 2, TFIIH core complex helicase subunit)
- MBNL2 (muscleblind like splicing regulator 2)
- FXYD7 (FXYD domain containing ion transport regulator 7)
- DGCR8 (DGCR8 microprocessor complex subunit)
- GAB1 (GRB2 associated binding protein 1)
- CHST8 (carbohydrate sulfotransferase 8)
- ITGB4 (integrin subunit beta 4)
- CHKB (choline kinase beta)
- LAMP3 (lysosome associated membrane protein 3)
- TIMP3 (TIMP metallopeptidase inhibitor 3)
- GLB1L (galactosidase beta 1 like)
- CNN1 (calponin 1)
- ARHGAP44 (Rho GTPase activating protein 44)
- ZNF446 (zinc finger protein 446)
- PARVA (parvin alpha)
- NYNRIN (NYN domain and retroviral integrase containing)
- FLOT1 (flotillin 1)
- ARMC6 (armadillo repeat containing 6)
- KCNIP1 (potassium voltage-gated channel interacting protein 1)
- HLA-DQB1 (major histocompatibility complex, class II, DQ beta 1)
- SLC7A8 (solute carrier family 7 member 8)
- CNR2 (cannabinoid receptor 2)
- OAS2 (2'-5'-oligoadenylate synthetase 2)
- HYI (hydroxypyruvate isomerase (putative))
- GRM1 (glutamate metabotropic receptor 1)
- PRKCA (protein kinase C alpha)
- ASAP3 (ArfGAP with SH3 domain, ankyrin repeat and PH domain 3)
- ACRV1 (acrosomal vesicle protein 1)
- SPTB (spectrin beta, erythrocytic)
- A2M (alpha-2-macroglobulin)
- DENND5B (DENN domain containing 5B)
- GREM2 (gremlin 2, DAN family BMP antagonist)
- SLN (sarcolipin)

Decreased expression (97):
- ABHD3 (abhydrolase domain containing 3, phospholipase)
- ADGRG2 (adhesion G protein-coupled receptor G2)
- ANXA2P3 (annexin A2 pseudogene 3)
- ARRB1 (arrestin beta 1)
- ATAD5 (ATPase family AAA domain containing 5)
- ATF3 (activating transcription factor 3)
- ATOX1 (antioxidant 1 copper chaperone)
- ATP11B (ATPase phospholipid transporting 11B (putative))
- BAG4 (BAG cochaperone 4)
- CAPN15 (calpain 15)
- CBR4 (carbonyl reductase 4)
- CD79B (CD79b molecule)
- CD82 (CD82 molecule)
- CILK1 (ciliogenesis associated kinase 1)
- CLASP1 (cytoplasmic linker associated protein 1)
- CLN6 (CLN6 transmembrane ER protein)
- CPPED1 (calcineurin like phosphoesterase domain containing 1)
- DNAAF2 (dynein axonemal assembly factor 2)
- DVL1 (dishevelled segment polarity protein 1)
- DYNC2H1 (dynein cytoplasmic 2 heavy chain 1)
- EDEM2 (ER degradation enhancing alpha-mannosidase like protein 2)
- ENTPD5 (ectonucleoside triphosphate diphosphohydrolase 5)
- ETAA1 (ETAA1 activator of ATR kinase)
- FAM222B (family with sequence similarity 222 member B)
- FIP1L1 (factor interacting with PAPOLA and CPSF1)
- FLRT3 (fibronectin leucine rich transmembrane protein 3)
- GPR27 (G protein-coupled receptor 27)
- GPX2 (glutathione peroxidase 2)
- GSTCD (glutathione S-transferase C-terminal domain containing)
- H4C3 (H4 clustered histone 3)
- HOXC8 (homeobox C8)
- IFI6 (interferon alpha inducible protein 6)
- KIAA0319L (KIAA0319 like)
- KPTN (kaptin, actin binding protein)
- LRCH1 (leucine rich repeats and calponin homology domain containing 1)
- LYPD3 (LY6/PLAUR domain containing 3)
- MAST3 (microtubule associated serine/threonine kinase 3)
- MGC12488
- MORC3 (MORC family CW-type zinc finger 3)
- MVD (mevalonate diphosphate decarboxylase)
- NAA50 (N-alpha-acetyltransferase 50, NatE catalytic subunit)
- NIP7 (nucleolar pre-rRNA processing protein NIP7)
- NLK (nemo like kinase)
- NNAT (neuronatin)
- NVL (nuclear VCP like)
- P2RX4 (purinergic receptor P2X 4)
- PCDHB3 (protocadherin beta 3)
- PCOLCE2 (procollagen C-endopeptidase enhancer 2)
- PIGA (phosphatidylinositol glycan anchor biosynthesis class A)
- PLA2G12A (phospholipase A2 group XIIA)
- POMGNT1 (protein O-linked mannose N-acetylglucosaminyltransferase 1 (beta 1,2-))
- PRODH (proline dehydrogenase 1)
- R3HCC1L (R3H domain and coiled-coil containing 1 like)
- RAC3 (Rac family small GTPase 3)
- RBM42 (RNA binding motif protein 42)
- RCAN3 (regulator of calcineurin 3)
- RCN1 (reticulocalbin 1)
- RGS2 (regulator of G protein signaling 2)
- RIGI (RNA sensor RIG-I)
- RPL13P5 (ribosomal protein L13 pseudogene 5)
- RPL23AP7 (ribosomal protein L23a pseudogene 7)
- RTL8A (retrotransposon Gag like 8A)
- S100A6 (S100 calcium binding protein A6)
- SETD6 (SET domain containing 6, protein lysine methyltransferase)
- SGK1 (serum/glucocorticoid regulated kinase 1)
- SH2B3 (SH2B adaptor protein 3)
- SLC25A10 (solute carrier family 25 member 10)
- SLC26A2 (solute carrier family 26 member 2)
- SLC26A6 (solute carrier family 26 member 6)
- SLC37A1 (solute carrier family 37 member 1)
- SLIT2 (slit guidance ligand 2)
- SMAD7 (SMAD family member 7)
- SMG1 (SMG1 nonsense mediated mRNA decay associated PI3K related kinase)
- SOBP (sine oculis binding protein homolog)
- TAF15 (TATA-box binding protein associated factor 15)
- TDRD1 (tudor domain containing 1)
- TEDC2 (tubulin epsilon and delta complex 2)
- TIMM50 (translocase of inner mitochondrial membrane 50)
- TLE5 (TLE family member 5, transcriptional modulator)
- TMC5 (transmembrane channel like 5)
- TMEM53 (transmembrane protein 53)
- TNS2 (tensin 2)
- TPST1 (tyrosylprotein sulfotransferase 1)
- TTC23 (tetratricopeptide repeat domain 23)
- TUBA3C (tubulin alpha 3c)
- TVP23B (trans-golgi network vesicle protein 23 homolog B)
- UBIAD1 (UbiA prenyltransferase domain containing 1)
- UEVLD (UEV and lactate/malate dehyrogenase domains)
- USP36 (ubiquitin specific peptidase 36)
- VN1R1 (vomeronasal 1 receptor 1)
- ZBTB39 (zinc finger and BTB domain containing 39)
- ZNF134 (zinc finger protein 134)
- ZNF227 (zinc finger protein 227)
- ZNF394 (zinc finger protein 394)
- ZNF442 (zinc finger protein 442)
- ZNF675 (zinc finger protein 675)
- ZNF8 (zinc finger protein 8)

Gene set: alprenolol-6789
